Organism: Homo sapiens
Source: Harmonizome dataset CMAP Signatures of Differentially Expressed Genes for Small Molecules
Set type: small molecule perturbation
Association: gene-small molecule associations by differential expression of gene following small molecule perturbation
Measurement: gene expression by microarray

Increased expression (100):
- VARS1 (valyl-tRNA synthetase 1)
- OASL (2'-5'-oligoadenylate synthetase like)
- GADD45A (growth arrest and DNA damage inducible alpha)
- RRP12 (ribosomal RNA processing 12 homolog)
- RPS6KA5 (ribosomal protein S6 kinase A5)
- LYST (lysosomal trafficking regulator)
- HIF1AN (hypoxia inducible factor 1 subunit alpha inhibitor)
- KCNMB3 (potassium calcium-activated channel subfamily M regulatory beta subunit 3)
- DLC1 (DLC1 Rho GTPase activating protein)
- SOD2 (superoxide dismutase 2)
- DDIT4 (DNA damage inducible transcript 4)
- OPLAH (5-oxoprolinase, ATP-hydrolysing)
- TBC1D2 (TBC1 domain family member 2)
- DUSP1 (dual specificity phosphatase 1)
- EGFR (epidermal growth factor receptor)
- CAMK1 (calcium/calmodulin dependent protein kinase I)
- XYLB (xylulokinase)
- CEACAM6 (CEA cell adhesion molecule 6)
- C8A (complement C8 alpha chain)
- IFIT1 (interferon induced protein with tetratricopeptide repeats 1)
- GSTM4 (glutathione S-transferase mu 4)
- SOX9 (SRY-box transcription factor 9)
- PIM1 (Pim-1 proto-oncogene, serine/threonine kinase)
- CFLAR (CASP8 and FADD like apoptosis regulator)
- RIGI (RNA sensor RIG-I)
- DOHH (deoxyhypusine hydroxylase)
- KCNMB4 (potassium calcium-activated channel subfamily M regulatory beta subunit 4)
- HRH2 (histamine receptor H2)
- CYP1A2 (cytochrome P450 family 1 subfamily A member 2)
- SEMA3F (semaphorin 3F)
- HRK (harakiri, BCL2 interacting protein)
- DCAF1 (DDB1 and CUL4 associated factor 1)
- FOS (Fos proto-oncogene, AP-1 transcription factor subunit)
- GMEB1 (glucocorticoid modulatory element binding protein 1)
- GHRHR (growth hormone releasing hormone receptor)
- BAIAP2 (BAR/IMD domain containing adaptor protein 2)
- ZNF329 (zinc finger protein 329)
- QPCT (glutaminyl-peptide cyclotransferase)
- DNAJC8 (DnaJ heat shock protein family (Hsp40) member C8)
- EGR3 (early growth response 3)
- ELL2 (elongation factor for RNA polymerase II 2)
- DOK4 (docking protein 4)
- DNAJB4 (DnaJ heat shock protein family (Hsp40) member B4)
- SCAI (suppressor of cancer cell invasion)
- TRIB3 (tribbles pseudokinase 3)
- HLA-DMB (major histocompatibility complex, class II, DM beta)
- CDC25C (cell division cycle 25C)
- PGGHG (protein-glucosylgalactosylhydroxylysine glucosidase)
- TEP1 (telomerase associated protein 1)
- RIN2 (Ras and Rab interactor 2)
- GADD45G (growth arrest and DNA damage inducible gamma)
- RAB36 (RAB36, member RAS oncogene family)
- OR7E156P (olfactory receptor family 7 subfamily E member 156 pseudogene)
- CASP3 (caspase 3)
- EGR1 (early growth response 1)
- RASSF1 (Ras association domain family member 1)
- RAD51 (RAD51 recombinase)
- CXCR4 (C-X-C motif chemokine receptor 4)
- REM1 (RRAD and GEM like GTPase 1)
- SOCS3 (suppressor of cytokine signaling 3)
- IRF9 (interferon regulatory factor 9)
- GADD45B (growth arrest and DNA damage inducible beta)
- MAB21L4 (mab-21 like 4)
- SIRT3 (sirtuin 3)
- TPD52 (tumor protein D52)
- KLF10 (KLF transcription factor 10)
- ATF3 (activating transcription factor 3)
- ZNF609 (zinc finger protein 609)
- SLC7A11 (solute carrier family 7 member 11)
- ANKRD2 (ankyrin repeat domain 2)
- MAFF (MAF bZIP transcription factor F)
- CHRNG (cholinergic receptor nicotinic gamma subunit)
- RAPSN (receptor associated protein of the synapse)
- ATP11A (ATPase phospholipid transporting 11A)
- NRSN2 (neurensin 2)
- ZC3H7B (zinc finger CCCH-type containing 7B)
- STRN (striatin)
- INHBE (inhibin subunit beta E)
- JUN (Jun proto-oncogene, AP-1 transcription factor subunit)
- TNFAIP3 (TNF alpha induced protein 3)
- TTC12 (tetratricopeptide repeat domain 12)
- PPP1R15A (protein phosphatase 1 regulatory subunit 15A)
- IL1RN (interleukin 1 receptor antagonist)
- NACA2 (nascent polypeptide associated complex subunit alpha 2)
- ZNF862 (zinc finger protein 862)
- NDUFAF5 (NADH:ubiquinone oxidoreductase complex assembly factor 5)
- SP100 (SP100 nuclear body protein)
- SSPN (sarcospan)
- DXO (decapping exoribonuclease)
- ZC3HAV1 (zinc finger CCCH-type containing, antiviral 1)
- CUL2 (cullin 2)
- HPN (hepsin)
- VEGFA (vascular endothelial growth factor A)
- DST (dystonin)
- RARG (retinoic acid receptor gamma)
- CD40 (CD40 molecule)
- CDHR2 (cadherin related family member 2)
- LZTS3 (leucine zipper tumor suppressor family member 3)
- PMAIP1 (phorbol-12-myristate-13-acetate-induced protein 1)
- MED14 (mediator complex subunit 14)

Decreased expression (97):
ACIN1 ALG12 ARHGEF5 ARRB2 ASPHD1 ATAD5 AXIN1 B4GALNT1 BAHD1 C12orf43 C2CD2 CAPN15 CBX4 CEP85 CHKB CHMP6 CHPF CHST8 CLSPN COCH CTSK DDX54 DNAJC17 DSPP DYNC2I1
ERN2 EYA2 FAM111A FAM30A FBXW12 FBXW7 FZD4 GBF1 GUCY1B2 HLA-DRB1 HOOK1 IFT70A IL4R IPO8 IRF2BP1 ITGA2 JRKL KATNIP KRT13 LMNB1 LRRC49 MAP9 MAPK12 MICALL2 MUM1
OPN3 PCDHB3 PGM1 PHACTR4 PLAC8 POLR3F POR POTEKP PPP1R3C PRR7 PSKH1 RAB3IL1 RAMP1 RBM15B RCOR3 RNF31 RPAP2 RPRM RPS6KA1 SAMHD1 SCD5 SETD6 SETMAR SH2B3 SH3BGR
SKA1 SNHG3 SOX12 TBX19 TCTA TEDC2 TET3 TLN1 TMUB2 TNS2 TOP6BL TPST2 TRPC4AP VAV1 WDR19 WDR4 YBX2 ZBED8 ZBTB48 ZNF180 ZNF254 ZNF768

Gene set: proadifen-7165
